Organism: Homo sapiens
Source: Enrichr library LINCS L1000 Chem Pert
Set type: genes differentially expressed after treatment with a drug or compound
Resource: https://clue.io/

Up-regulated or higher (95):
- ABCA2 (ATP binding cassette subfamily A member 2)
- ABCA5 (ATP binding cassette subfamily A member 5)
- ABCA6 (ATP binding cassette subfamily A member 6)
- ACTG1 (actin gamma 1)
- ADCY2 (adenylate cyclase 2)
- AIRIM (AFG2 interacting ribosome maturation factor)
- ALX3 (ALX homeobox 3)
- AP3S2 (adaptor related protein complex 3 subunit sigma 2)
- APOE (apolipoprotein E)
- AQP1 (aquaporin 1 (Colton blood group))
- ARHGAP25 (Rho GTPase activating protein 25)
- ARHGAP28 (Rho GTPase activating protein 28)
- ARRB2 (arrestin beta 2)
- ATF1 (activating transcription factor 1)
- ATP1A1 (ATPase Na+/K+ transporting subunit alpha 1)
- ATXN10 (ataxin 10)
- AURKA (aurora kinase A)
- B4GALT4 (beta-1,4-galactosyltransferase 4)
- BCLAF1 (BCL2 associated transcription factor 1)
- BCR (BCR activator of RhoGEF and GTPase)
- BDH2 (3-hydroxybutyrate dehydrogenase 2)
- BLK (BLK proto-oncogene, Src family tyrosine kinase)
- BRWD1 (bromodomain and WD repeat domain containing 1)
- CA4 (carbonic anhydrase 4)
- CARMIL1 (capping protein regulator and myosin 1 linker 1)
- CCR9 (C-C motif chemokine receptor 9)
- CDC40 (cell division cycle 40)
- CDHR1 (cadherin related family member 1)
- CEACAM5 (CEA cell adhesion molecule 5)
- CLDN7 (claudin 7)
- CMPK1 (cytidine/uridine monophosphate kinase 1)
- COL1A1 (collagen type I alpha 1 chain)
- CPNE3 (copine 3)
- DDIT4 (DNA damage inducible transcript 4)
- DDX49 (DEAD-box helicase 49)
- DLEC1 (DLEC1 cilia and flagella associated protein)
- DNAJC9 (DnaJ heat shock protein family (Hsp40) member C9)
- DTL (denticleless E3 ubiquitin protein ligase adapter)
- DYNC2LI1 (dynein cytoplasmic 2 light intermediate chain 1)
- ERLIN1 (ER lipid raft associated 1)
- FAM149B1 (family with sequence similarity 149 member B1)
- FOSL1 (FOS like 1, AP-1 transcription factor subunit)
- GFRA3 (GDNF family receptor alpha 3)
- GGCX (gamma-glutamyl carboxylase)
- GNAS (GNAS complex locus)
- GPATCH8 (G-patch domain containing 8)
- GUCY1B1 (guanylate cyclase 1 soluble subunit beta 1)
- H2BC8 (H2B clustered histone 8)
- HCG4 (HLA complex group 4)
- HDAC6 (histone deacetylase 6)
- HNF4G (hepatocyte nuclear factor 4 gamma)
- HNRNPH3 (heterogeneous nuclear ribonucleoprotein H3)
- HTR5A (5-hydroxytryptamine receptor 5A)
- IGHM (immunoglobulin heavy constant mu)
- INTS9 (integrator complex subunit 9)
- ITGA2B (integrin subunit alpha 2b)
- IVD (isovaleryl-CoA dehydrogenase)
- JPT2 (Jupiter microtubule associated homolog 2)
- KIF18B (kinesin family member 18B)
- KIRREL1 (kirre like nephrin family adhesion molecule 1)
- LAMB4 (laminin subunit beta 4)
- LAP3 (leucine aminopeptidase 3)
- LDB3 (LIM domain binding 3)
- LGALS8 (galectin 8)
- LSM14A (LSM14A mRNA processing body assembly factor)
- MAGED2 (MAGE family member D2)
- MARS1 (methionyl-tRNA synthetase 1)
- NOS3 (nitric oxide synthase 3)
- NR0B1 (nuclear receptor subfamily 0 group B member 1)
- NR0B2 (nuclear receptor subfamily 0 group B member 2)
- NRG1 (neuregulin 1)
- OPRM1 (opioid receptor mu 1)
- OR2B2 (olfactory receptor family 2 subfamily B member 2)
- PLXNA1 (plexin A1)
- PMAIP1 (phorbol-12-myristate-13-acetate-induced protein 1)
- REEP5 (receptor accessory protein 5)
- RFX5 (regulatory factor X5)
- RRAGA (Ras related GTP binding A)
- RREB1 (ras responsive element binding protein 1)
- SH3BP5 (SH3 domain binding protein 5)
- SIKE1 (suppressor of IKBKE 1)
- SLC26A1 (solute carrier family 26 member 1)
- SMG7-AS1 (SMG7 antisense RNA 1)
- SMYD3 (SET and MYND domain containing 3)
- SOX11 (SRY-box transcription factor 11)
- ST18 (ST18 C2H2C-type zinc finger transcription factor)
- SYT1 (synaptotagmin 1)
- TMT1A (thiol methyltransferase 1A)
- UBE2C (ubiquitin conjugating enzyme E2 C)
- UTP14A (UTP14A small subunit processome component)
- XBP1 (X-box binding protein 1)
- XRCC4 (X-ray repair cross complementing 4)
- ZSCAN5A (zinc finger and SCAN domain containing 5A)
- ZSWIM1 (zinc finger SWIM-type containing 1)
- ZXDB (zinc finger X-linked duplicated B)

Down-regulated or lower (57):
- HESX1 (HESX homeobox 1)
- H1-10 (H1.10 linker histone)
- PTGES (prostaglandin E synthase)
- KANSL1L (KAT8 regulatory NSL complex subunit 1 like)
- HPCAL4 (hippocalcin like 4)
- PRR15L (proline rich 15 like)
- PLS1 (plastin 1)
- TRIM13 (tripartite motif containing 13)
- GZMK (granzyme K)
- ZZZ3 (zinc finger ZZ-type containing 3)
- COPZ1 (coat protein complex I subunit zeta 1)
- CCDC144A (coiled-coil domain containing 144A)
- KAT8 (lysine acetyltransferase 8)
- BCL11A (BCL11 transcription factor A)
- GALR1 (galanin receptor 1)
- AK2 (adenylate kinase 2)
- TMCC1 (transmembrane and coiled-coil domain family 1)
- PRKCI (protein kinase C iota)
- BRCA1 (BRCA1 DNA repair associated)
- AP3B1 (adaptor related protein complex 3 subunit beta 1)
- DCSTAMP (dendrocyte expressed seven transmembrane protein)
- CYP1A1 (cytochrome P450 family 1 subfamily A member 1)
- CLN5 (CLN5 lysosomal BMP synthase)
- ZNF821 (zinc finger protein 821)
- CEP164 (centrosomal protein 164)
- FGA (fibrinogen alpha chain)
- BLOC1S1 (biogenesis of lysosomal organelles complex 1 subunit 1)
- CLDN11 (claudin 11)
- NR1H2 (nuclear receptor subfamily 1 group H member 2)
- UGDH (UDP-glucose 6-dehydrogenase)
- AVP (arginine vasopressin)
- ZNF839 (zinc finger protein 839)
- HUS1 (HUS1 checkpoint clamp component)
- APBB2 (amyloid beta precursor protein binding family B member 2)
- ACAA2 (acetyl-CoA acyltransferase 2)
- HUNK (hormonally up-regulated Neu-associated kinase)
- WIPI1 (WD repeat domain, phosphoinositide interacting 1)
- DCAF11 (DDB1 and CUL4 associated factor 11)
- CASP6 (caspase 6)
- C2orf68 (chromosome 2 open reading frame 68)
- GCAT (glycine C-acetyltransferase)
- ASB4 (ankyrin repeat and SOCS box containing 4)
- NOX4 (NADPH oxidase 4)
- HFE (homeostatic iron regulator)
- CD4 (CD4 molecule)
- CYFIP1 (cytoplasmic FMR1 interacting protein 1)
- AIMP1 (aminoacyl tRNA synthetase complex interacting multifunctional protein 1)
- ISL1 (ISL LIM homeobox 1)
- ZNRF4 (zinc and ring finger 4)
- EPS15 (epidermal growth factor receptor pathway substrate 15)
- PPP1R17 (protein phosphatase 1 regulatory subunit 17)
- GFPT1 (glutamine--fructose-6-phosphate transaminase 1)
- ZZEF1 (zinc finger ZZ-type and EF-hand domain containing 1)
- TBC1D31 (TBC1 domain family member 31)
- ERG28 (ergosterol biosynthesis 28 homolog)
- ATP8B2 (ATPase phospholipid transporting 8B2)
- IGHM (immunoglobulin heavy constant mu)

Set: CPC006 PL21 6H-qs 11-10.0
